Set: MGS1311 Murine left ventricle E12p5 v E9p5 GSE51483
Species: Mus musculus
Database: Enrichr library SysMyo Muscle Gene Sets
Study: GSE51483
Set type: genes differentially expressed in disease samples or models against controls
Resource: http://sys-myo.rhcloud.com/

Up-regulated or higher (170):
Nkain4 Tmem86a Hhatl Gpm6a Hexa Aldh1a2 Acat1 Snap91 Krt7 Npdc1 Klhl13 Adgrl3 Tm4sf1 Egfl6 Sox4 Prkaca Ech1 Osbpl8 Dhrs3 Ndrg2 Cd82 Tmem176b Ctss Tcf4 Bcl11a
Bcl11b Ndrg1 Thbs2 Cabcoco1 Zbtb8a Cfh Adgre1 Acot1 Slc40a1 Pnma8b Nipsnap2 Tcn2 Myoz2 Smpdl3a Sesn1 Ly86 Cox8b Fcgrt Epha3 Acaa2 Mylip Casq2 Nipal4 Ifi27 Mxi1
Vegfd C1qa Cpq Tcp11l2 Cd200 Cfi Oplah Ptn Tapbp Lmcd1 Col8a2 Fxyd1 Col1a2 Idh2 Gsn Tmem176a Adh1 Slc38a5 Sparc Itga8 Lgals9 Aldh1b1 Pdgfa Mpeg1 Ecrg4
Col6a2 Mlf1 Ucp2 Col6a1 Hpgd Pttg1ip Cav2 Itm2b Lamp2 C3ar1 Cdh13 Wipf3 Ephx1 C1qc Ndufv1 Cpe Tyrobp C1qb Cd1d1 Plxnb2 Spon2 Rab11fip5 Sfrp1 Enpep Tcf21
Tent5c Tnnt1 Septin6 Ltbp3 Mxd3 Plpp3 Rnase4 Ncam1 Sfxn3 Hspb6 Maf Snhg18 Grina Camk1 Slc44a1 Idh3g Sema3d Pdzk1ip1 Itgb5 Pik3ip1 Mb Inhba Serping1 Dcn Flrt2
Rsad2 Vldlr Plaat3 Cfap161 Igdcc4 Acadl Plscr2 Mgst1 Csf1r F13a1 Nrk Rftn1 Cpt1a Pln Slitrk4 Podxl2 Hlf Rnf128 Fgf2 Bicc1 Gprc5b Rdm1 Tox3 Ogn Fcer1g
Acot7 Nrap Wdr45 Samd9l Prrg3 Emp3 Ccdc3 Ky Fmod Mpzl2 Nfix Gas6 Tshz1 Clca3a1 Mmp2 Fcgr3 Cav1 Bgn Myrip Phyh
